Gene list: tubocurarine chloride-5449
Species: Homo sapiens
Database: Harmonizome dataset CMAP Signatures of Differentially Expressed Genes for Small Molecules
Set type: small molecule perturbation
Association: gene-small molecule associations by differential expression of gene following small molecule perturbation
Measurement: gene expression by microarray

Increased expression (98):
- ACTN2 (actinin alpha 2)
- ADAM22 (ADAM metallopeptidase domain 22)
- AKT3 (AKT serine/threonine kinase 3)
- ATN1 (atrophin 1)
- BANK1 (B cell scaffold protein with ankyrin repeats 1)
- BMP1 (bone morphogenetic protein 1)
- CACNA1I (calcium voltage-gated channel subunit alpha1 I)
- CASQ1 (calsequestrin 1)
- CD47 (CD47 molecule)
- CDH11 (cadherin 11)
- CFAP410 (cilia and flagella associated protein 410)
- CHRNA10 (cholinergic receptor nicotinic alpha 10 subunit)
- CHRNA6 (cholinergic receptor nicotinic alpha 6 subunit)
- CLSTN3 (calsyntenin 3)
- CNN3 (calponin 3)
- CNTNAP2 (contactin associated protein 2)
- COL4A3 (collagen type IV alpha 3 chain)
- COL6A1 (collagen type VI alpha 1 chain)
- COMT (catechol-O-methyltransferase)
- CPED1 (cadherin like and PC-esterase domain containing 1)
- DOP1B (DOP1 leucine zipper like protein B)
- DPF3 (double PHD fingers 3)
- EPHA1 (EPH receptor A1)
- EWSR1 (EWS RNA binding protein 1)
- FHL3 (four and a half LIM domains 3)
- FSCN3 (fascin actin-bundling protein 3)
- GHRHR (growth hormone releasing hormone receptor)
- GNA14 (G protein subunit alpha 14)
- GPR161 (G protein-coupled receptor 161)
- HSF1 (heat shock transcription factor 1)
- IFI6 (interferon alpha inducible protein 6)
- IFIT1 (interferon induced protein with tetratricopeptide repeats 1)
- IFIT5 (interferon induced protein with tetratricopeptide repeats 5)
- IFITM1 (interferon induced transmembrane protein 1)
- IRF9 (interferon regulatory factor 9)
- JMJD6 (jumonji domain containing 6, arginine demethylase and lysine hydroxylase)
- KCNQ2 (potassium voltage-gated channel subfamily Q member 2)
- KIF13B (kinesin family member 13B)
- KIF25 (kinesin family member 25)
- L3MBTL1 (L3MBTL histone methyl-lysine binding protein 1)
- LAMA4 (laminin subunit alpha 4)
- LLGL1 (LLGL scribble cell polarity complex component 1)
- LY75 (lymphocyte antigen 75)
- MAP3K13 (mitogen-activated protein kinase kinase kinase 13)
- MARS1 (methionyl-tRNA synthetase 1)
- MVB12B (multivesicular body subunit 12B)
- MYO1B (myosin IB)
- NDNF (neuron derived neurotrophic factor)
- NF1 (neurofibromin 1)
- NRG1 (neuregulin 1)
- NUDT18 (nudix hydrolase 18)
- NUPR1 (nuclear protein 1, transcriptional regulator)
- OAS1 (2'-5'-oligoadenylate synthetase 1)
- OASL (2'-5'-oligoadenylate synthetase like)
- PAIP2B (poly(A) binding protein interacting protein 2B)
- PAK4 (p21 (RAC1) activated kinase 4)
- PBX2 (PBX homeobox 2)
- PMS2P2 (PMS1 homolog 2, mismatch repair system component pseudogene 2)
- POLM (DNA polymerase mu)
- POPDC3 (popeye domain cAMP effector 3)
- PPARD (peroxisome proliferator activated receptor delta)
- PPFIBP2 (PPFIB scaffold protein 2)
- PRAMEF10 (PRAME family member 10)
- PRB1 (proline rich protein BstNI subfamily 1)
- PROC (protein C, inactivator of coagulation factors Va and VIIIa)
- PTCH2 (patched 2)
- PTGDS (prostaglandin D2 synthase)
- PTGER3 (prostaglandin E receptor 3)
- PTPN11 (protein tyrosine phosphatase non-receptor type 11)
- RAB2A (RAB2A, member RAS oncogene family)
- RAB3A (RAB3A, member RAS oncogene family)
- RAB3GAP2 (RAB3 GTPase activating non-catalytic protein subunit 2)
- RELN (reelin)
- RGS10 (regulator of G protein signaling 10)
- RPL35A (ribosomal protein L35a)
- S100A2 (S100 calcium binding protein A2)
- SHOX2 (SHOX homeobox 2)
- SLC49A3 (solute carrier family 49 member 3)
- SOX2 (SRY-box transcription factor 2)
- SPON1 (spondin 1)
- SPRY4 (sprouty RTK signaling antagonist 4)
- SSTR4 (somatostatin receptor 4)
- STAT2 (signal transducer and activator of transcription 2)
- STUM (stum, mechanosensory transduction mediator homolog)
- TAP1 (transporter 1, ATP binding cassette subfamily B member)
- TENT5C (terminal nucleotidyltransferase 5C)
- TIGD6 (tigger transposable element derived 6)
- TLR1 (toll like receptor 1)
- TMEM144 (transmembrane protein 144)
- TNFRSF8 (TNF receptor superfamily member 8)
- TSPAN9 (tetraspanin 9)
- UCHL1 (ubiquitin C-terminal hydrolase L1)
- UCN (urocortin)
- USP18 (ubiquitin specific peptidase 18)
- WNK1 (WNK lysine deficient protein kinase 1)
- WNT1 (Wnt family member 1)
- ZCCHC24 (zinc finger CCHC-type containing 24)
- ZNF236 (zinc finger protein 236)

Decreased expression (98):
A2M ACTL8 APOD ARHGDIG ARHGEF6 B3GALT4 BTBD2 C10orf95 C1QTNF3 C8ORF60 CAPN15 CDKN2D CENPQ CGA CHST10 CHST8 CLSPN CTSF DBF4B DMTN DNAJB2 DNMT3A DSCAM ETNK2 FER
FGD1 FLJ11710 FLJ22184 GABRB2 GMPR GPR27 GPX2 GSTA4 H1-3 H3C6 H4C4 HOXC10 IGFBP6 INPP5J KLF3 KLK5 KPNA5 KYAT1 LAMA3 LOC730101 LRRC37A3 MACF1 MAGI1 MAP3K14 MAP3K20
MGC12488 MICOS10P1 MOSPD3 MRPL41 MRPS18C N4BP3 NOL12 PCSK7 PDE12 PDK1 PDPR PIM2 PLA2G3 PLEKHO1 POMT2 PRKCE PRSS22 PTPRU RAB11FIP5 RAD54L2 RFXAP RIN1 RPGR RPL10L RUSC2
SCN1B SEMA4D SLC8B1 SMA4 SPIDR SRD5A3 TEP1 TGFBR3 THRAP3 TMEM120B TRIM36 TSPYL2 TUBA3C TUT1 UBQLN4 UNC119 VIPR1 WDR76 ZFP37 ZNF136 ZNF324 ZNF408 ZNF862
